Organism: Homo sapiens
Source: Enrichr library LINCS L1000 Chem Pert
Set type: genes differentially expressed after treatment with a drug or compound
Resource: https://clue.io/

Up-regulated or higher (4):
- ARID4B (AT-rich interaction domain 4B)
- GPRASP3 (G protein-coupled receptor associated sorting protein family member 3)
- KAZALD1 (Kazal type serine peptidase inhibitor domain 1)
- NCK1 (NCK adaptor protein 1)

Down-regulated or lower (7):
ATRX CASP10 CYB5B FBXO11 IGFBP1 ME2 NALF2

Set: CPC001 VCAP 6H-esculin hydrate-10.0
